# BRD-K85660637_-666_A375_6.0_h_10.0_um

Organism: Homo sapiens
Source: Harmonizome dataset LINCS L1000 CMAP Signatures of Differentially Expressed Genes for Small Molecules
Set type: small molecule perturbation
Association: gene-small molecule associations by differential expression of gene following small molecule perturbation
Measurement: gene expression by L1000 assay

Increased expression (19):
- CD55 (CD55 molecule (Cromer blood group))
- CSTA (cystatin A)
- 1060P11.3
- AKR1C1 (aldo-keto reductase family 1 member C1)
- TXNRD1 (thioredoxin reductase 1)
- S100A8 (S100 calcium binding protein A8)
- EYA2 (EYA transcriptional coactivator and phosphatase 2)
- NQO1 (NAD(P)H quinone dehydrogenase 1)
- ADM (adrenomedullin)
- HSPA1A (heat shock protein family A (Hsp70) member 1A)
- HSPA6 (heat shock protein family A (Hsp70) member 6)
- RGCC (regulator of cell cycle)
- ANXA1 (annexin A1)
- DLK1 (delta like non-canonical Notch ligand 1)
- AKR1C2 (aldo-keto reductase family 1 member C2)
- HMOX1 (heme oxygenase 1)
- AKR1C3 (aldo-keto reductase family 1 member C3)
- EPHX1 (epoxide hydrolase 1)
- PCOLCE2 (procollagen C-endopeptidase enhancer 2)

Decreased expression (7):
- THBS1 (thrombospondin 1)
- EFNB2 (ephrin B2)
- BST2 (bone marrow stromal cell antigen 2)
- SLC26A2 (solute carrier family 26 member 2)
- TPD52 (tumor protein D52)
- METRN (meteorin, glial cell differentiation regulator)
- SLC27A2 (solute carrier family 27 member 2)
